# BRD-A75144621_digoxin_A549_6.0_h_10.0_um

Organism: Homo sapiens
Source: Harmonizome dataset LINCS L1000 CMAP Signatures of Differentially Expressed Genes for Small Molecules
Set type: small molecule perturbation
Association: gene-small molecule associations by differential expression of gene following small molecule perturbation
Measurement: gene expression by L1000 assay

Increased expression (133):
- NDRG1 (N-myc downstream regulated 1)
- TAF1D (TATA-box binding protein associated factor, RNA polymerase I subunit D)
- PLAU (plasminogen activator, urokinase)
- EFEMP1 (EGF-like fibulin extracellular matrix protein 1)
- ELANE (elastase, neutrophil expressed)
- DUSP6 (dual specificity phosphatase 6)
- SCPEP1 (serine carboxypeptidase 1)
- CCL2 (C-C motif chemokine ligand 2)
- H2BC5 (H2B clustered histone 5)
- INSIG1 (insulin induced gene 1)
- KLF10 (KLF transcription factor 10)
- HES1 (hes family bHLH transcription factor 1)
- CEBPD (CCAAT enhancer binding protein delta)
- AMOTL2 (angiomotin like 2)
- IER2 (immediate early response 2)
- FABP4 (fatty acid binding protein 4)
- HOXC10 (homeobox C10)
- THY1 (Thy-1 cell surface antigen)
- SIK1 (salt inducible kinase 1)
- ALDH1A3 (aldehyde dehydrogenase 1 family member A3)
- DUSP5 (dual specificity phosphatase 5)
- JUNB (JunB proto-oncogene, AP-1 transcription factor subunit)
- EFNA1 (ephrin A1)
- FOSB (FosB proto-oncogene, AP-1 transcription factor subunit)
- PLAAT3 (phospholipase A and acyltransferase 3)
- TNFAIP3 (TNF alpha induced protein 3)
- ZFP36 (ZFP36 zinc finger CCCH-type)
- PER1 (period circadian regulator 1)
- KRT4 (keratin 4)
- S100P (S100 calcium binding protein P)
- RELB (RELB proto-oncogene, NF-kB subunit)
- H1-2 (H1.2 linker histone, cluster member)
- RGCC (regulator of cell cycle)
- PMAIP1 (phorbol-12-myristate-13-acetate-induced protein 1)
- PPP1R15A (protein phosphatase 1 regulatory subunit 15A)
- RCAN1 (regulator of calcineurin 1)
- NFKBIA (NFKB inhibitor alpha)
- EMP1 (epithelial membrane protein 1)
- GATM (glycine amidinotransferase)
- AREG (amphiregulin)
- EZR (ezrin)
- GSTM3 (glutathione S-transferase mu 3)
- EFHD1 (EF-hand domain family member D1)
- GADD45B (growth arrest and DNA damage inducible beta)
- EGFR (epidermal growth factor receptor)
- FABP7 (fatty acid binding protein 7)
- TPSB2 (tryptase beta 2)
- IL6 (interleukin 6)
- NFKBIE (NFKB inhibitor epsilon)
- CXCL2 (C-X-C motif chemokine ligand 2)
- NR4A1 (nuclear receptor subfamily 4 group A member 1)
- MAFF (MAF bZIP transcription factor F)
- KLF6 (KLF transcription factor 6)
- THBS1 (thrombospondin 1)
- SERPINB2 (serpin family B member 2)
- BIRC3 (baculoviral IAP repeat containing 3)
- ARPP19 (cAMP regulated phosphoprotein 19)
- CCNL1 (cyclin L1)
- GABPB1 (GA binding protein transcription factor subunit beta 1)
- TSC22D3 (TSC22 domain family member 3)
- DUSP1 (dual specificity phosphatase 1)
- ADAMTS1 (ADAM metallopeptidase with thrombospondin type 1 motif 1)
- THBD (thrombomodulin)
- ZEB2 (zinc finger E-box binding homeobox 2)
- S100A7 (S100 calcium binding protein A7)
- TIPARP (TCDD inducible poly(ADP-ribose) polymerase)
- APOLD1 (apolipoprotein L domain containing 1)
- RGS1 (regulator of G protein signaling 1)
- LDLR (low density lipoprotein receptor)
- NR4A3 (nuclear receptor subfamily 4 group A member 3)
- TMEM87A (transmembrane protein 87A)
- CST7 (cystatin F)
- S100A8 (S100 calcium binding protein A8)
- BIRC2 (baculoviral IAP repeat containing 2)
- GLS (glutaminase)
- GEM (GTP binding protein overexpressed in skeletal muscle)
- CDK6 (cyclin dependent kinase 6)
- CLDN8 (claudin 8)
- STOM (stomatin)
- SLC2A3 (solute carrier family 2 member 3)
- CD55 (CD55 molecule (Cromer blood group))
- CXCL8 (C-X-C motif chemokine ligand 8)
- GPRC5A (G protein-coupled receptor class C group 5 member A)
- DMTF1 (cyclin D binding myb like transcription factor 1)
- FGF9 (fibroblast growth factor 9)
- TPSAB1 (tryptase alpha/beta 1)
- PHLDA1 (pleckstrin homology like domain family A member 1)
- 1060P11.3
- TM4SF1 (transmembrane 4 L six family member 1)
- ITGBL1 (integrin subunit beta like 1)
- CCN2 (cellular communication network factor 2)
- CAVIN2 (caveolae associated protein 2)
- ALCAM (activated leukocyte cell adhesion molecule)
- FOS (Fos proto-oncogene, AP-1 transcription factor subunit)
- CLDND1 (claudin domain containing 1)
- SERPINE1 (serpin family E member 1)
- MXRA5 (matrix remodeling associated 5)
- MS4A3 (membrane spanning 4-domains A3)
- TPD52 (tumor protein D52)
- CCP110 (centriolar coiled-coil protein 110)
- PTGS2 (prostaglandin-endoperoxide synthase 2)
- EGR1 (early growth response 1)
- ELF3 (E74 like ETS transcription factor 3)
- PDGFRL (platelet derived growth factor receptor like)
- DLC1 (DLC1 Rho GTPase activating protein)
- CCN1 (cellular communication network factor 1)
- NTRK2 (neurotrophic receptor tyrosine kinase 2)
- MCL1 (MCL1 apoptosis regulator, BCL2 family member)
- VAV3 (vav guanine nucleotide exchange factor 3)
- CFD (complement factor D)
- RHOB (ras homolog family member B)
- PDGFD (platelet derived growth factor D)
- SAT1 (spermidine/spermine N1-acetyltransferase 1)
- TACSTD2 (tumor associated calcium signal transducer 2)
- IER3 (immediate early response 3)
- NR4A2 (nuclear receptor subfamily 4 group A member 2)
- HDAC9 (histone deacetylase 9)
- CYP1B1 (cytochrome P450 family 1 subfamily B member 1)
- GATA3 (GATA binding protein 3)
- BTG1 (BTG anti-proliferation factor 1)
- COL11A1 (collagen type XI alpha 1 chain)
- NEDD9 (neural precursor cell expressed, developmentally down-regulated 9)
- TCIM (transcriptional and immune response regulator)
- ATF3 (activating transcription factor 3)
- LTF (lactotransferrin)
- CST6 (cystatin E/M)
- DACH1 (dachshund family transcription factor 1)
- CTSH (cathepsin H)
- PLAUR (plasminogen activator, urokinase receptor)
- HBEGF (heparin binding EGF like growth factor)
- CD36 (CD36 molecule (CD36 blood group))
- RGS2 (regulator of G protein signaling 2)
- TOX (thymocyte selection associated high mobility group box)

Decreased expression (58):
- ABCC4 (ATP binding cassette subfamily C member 4 (PEL blood group))
- ALOX5 (arachidonate 5-lipoxygenase)
- ANKRD10 (ankyrin repeat domain 10)
- ATF5 (activating transcription factor 5)
- BAG3 (BAG cochaperone 3)
- C6orf62 (chromosome 6 open reading frame 62)
- CBR3 (carbonyl reductase 3)
- CBS (cystathionine beta-synthase)
- CCNA2 (cyclin A2)
- CCND2 (cyclin D2)
- CCNF (cyclin F)
- CDC42EP4 (CDC42 effector protein 4)
- COL4A6 (collagen type IV alpha 6 chain)
- CYP3A5 (cytochrome P450 family 3 subfamily A member 5)
- DDX17 (DEAD-box helicase 17)
- DDX52 (DExD-box helicase 52)
- DNAJA1 (DnaJ heat shock protein family (Hsp40) member A1)
- DNAJB1 (DnaJ heat shock protein family (Hsp40) member B1)
- DYRK2 (dual specificity tyrosine phosphorylation regulated kinase 2)
- EIF5 (eukaryotic translation initiation factor 5)
- FBXW2 (F-box and WD repeat domain containing 2)
- FHL1 (four and a half LIM domains 1)
- HLA-DPA1 (major histocompatibility complex, class II, DP alpha 1)
- HSPA1A (heat shock protein family A (Hsp70) member 1A)
- HSPA6 (heat shock protein family A (Hsp70) member 6)
- HSPA8 (heat shock protein family A (Hsp70) member 8)
- HSPH1 (heat shock protein family H (Hsp110) member 1)
- IFI16 (interferon gamma inducible protein 16)
- IFRD2 (interferon related developmental regulator 2)
- KANK2 (KN motif and ankyrin repeat domains 2)
- KCNMA1 (potassium calcium-activated channel subfamily M alpha 1)
- LEF1 (lymphoid enhancer binding factor 1)
- LXN (latexin)
- MAFB (MAF bZIP transcription factor B)
- MAGEA12 (MAGE family member A12)
- MBOAT7 (membrane bound acylglycerophosphatidylinositol O-acyltransferase MBOAT7)
- MUC16 (mucin 16, cell surface associated)
- OXTR (oxytocin receptor)
- PAFAH1B1 (platelet activating factor acetylhydrolase 1b regulatory subunit 1)
- PDXK (pyridoxal kinase)
- PRAME (PRAME nuclear receptor transcriptional regulator)
- PRR7 (proline rich 7, synaptic)
- PRUNE2 (prune homolog 2 with BCH domain)
- PTP4A3 (protein tyrosine phosphatase 4A3)
- RNASET2 (ribonuclease T2)
- RPS11 (ribosomal protein S11)
- RRP1B (ribosomal RNA processing 1B)
- SEMA5A (semaphorin 5A)
- SLC26A2 (solute carrier family 26 member 2)
- SORBS3 (sorbin and SH3 domain containing 3)
- SPON1 (spondin 1)
- STEAP1 (STEAP family member 1)
- TDO2 (tryptophan 2,3-dioxygenase)
- TRAK2 (trafficking kinesin protein 2)
- WNT5A (Wnt family member 5A)
- ZBTB38 (zinc finger and BTB domain containing 38)
- ZC3HAV1 (zinc finger CCCH-type containing, antiviral 1)
- ZDHHC6 (zDHHC palmitoyltransferase 6)
